Silenced gene: DNMT3B
Species: Homo sapiens
Database: CM4AI KOLF21J CRISPRi Gene Perturbation Atlas, Harmonizome

Up-regulated genes (271):
RGCC, HLA-DQA1, C1orf162, COMMD7, GRXCR2, CAMK2D, ZNF804B, MAB21L2, APOA5, PRRX1, GP1BB, HAVCR1, COMMD9, AP1B1, OR10A6, IZUMO3, CAPN8, NTRK2, NR2E3, MGAT4D, GABRD, SERPINC1, GJC2, HMGCS2, TLCD3B,
ANKS4B, SLCO1C1, GAREM2, SAMD5, PTPRU, TPPP2, OR14A16, PM20D1, PKN2, ADAM2, DKK1, FITM2, ECT2L, GPRC5B, LENG8, KYNU, ATP6V0A2, PSMA8, TTBK1, MAD2L2, CDH19, MAGEA12, OR2A5, DPPA3, APLN,
EMC1, C1QL3, SLC6A2, SPEM1, GALNT15, TM6SF2, IL1R2, TM4SF20, TDRD6, MUCL3, TBC1D10C, CD160, NSG2, GFI1, PMP2, PDE4A, COL23A1, NPAP1, IL12RB1, GPR61, ANXA8, ROPN1B, PCDHA3, LRRN4CL, SEC31B,
ENTPD8, NXF2B, P2RX1, OAS1, NKX6-2, CSF3, OR56B2, VEGFC, C11orf91, FAM209B, TMEM132C, TNFSF4, NEU4, EMP1, PRPF8, AQP8, SNU13, FAM180B, ST18, TRARG1, FAM153A, FAIM2, ICAM2, ZIC4, ITGAM,
ALKBH5, LOXL4, NWD2, WDR93, TMEM31, FAM246C, UBA7, HTRA2, GRIA3, SLC6A18, ZPLD1, SFXN2, MAG, ARL13A, NSUN4, IL3RA, DHH, PSMB11, TUBB1, CALY, BNIP5, PLXNB3, NPPA, PPP2R5E, STRIP1,
SLC6A13, PLPP4, MVB12B, P2RY13, EDAR, IL40, DCTD, MFAP5, KLC2, LOC124901449, LRRC10B, CPPED1, MT1M, CAMK2A, ENTPD3, SCGB3A1, MMEL1, HLA-DMB, ARL5C, GALNTL5, NDP, GDPD1, NAPSA, SLC32A1, CFAP65,
NKAPL, CSAG1, SPAG8, RAD51AP2, INSR, MMP12, GNAT2, SMYD1, SLC39A12, SPINK13, ST6GALNAC3, PCDHA4, MPP4, CLCNKA, AGAP9, PCOLCE, CRX, ALPG, FMOD, ZC3H11B, NLRP14, CDHR3, JADE1, CNTN4, GOLGA8M,
LRRTM2, RAB7B, NAT16, SCNN1G, EXOC3L1, AGAP1, NPR3, MYH15, RHOXF2, MZB1, SLX1B, CAPN11, OTUD6A, ZP1, GNAT3, TPTE, OTOS, PRPF6, AURKC, CLEC2A, ADPRM, NCAPG2, HGFAC, CYP2E1, PPARG,
ATP1A2, LCN1, DYNLRB2, WNT2, SIX3, GRINA, TDRD10, SLAMF6, XPA, TSPAN19, CERKL, ATP6AP1, COXFA4L2, NFKBID, NACA2, CPHXL, RBM27, PRSS33, DNAJC22, CALHM5, TSPAN1, ZNF2, ZC2HC1B, FGR, DNAH10,
ABCD3, MUC5B, PEAK3, SPHK1, TCP11X2, CCL22, GRIN1, RAB44, BTNL8, H2BC8, IQCK, PIK3R6, SLC22A8, GSTM2, ZNF660-ZNF197, SULT2A1, TAS2R5, CMPK2, AMPD3, NTRK1, ALLC, PMCH, KCNIP1, JAGN1, SLC26A9,
HNF1B, TMEM204, LMOD2, ROPN1L, KCNT1, ZNF529, SLC35G6, IRX1, PCDHGB3, DIPK2A, C7orf57, CABP5, PRSS41, MT1A, CDH10, TMCO2, FER1L6, GJB5, H3-7, WEE2, HIKESHI
